Gene set: CPC001 HA1E 6H-pd 407824-10.0
Species: Homo sapiens
Database: Enrichr library LINCS L1000 Chem Pert
Set type: genes differentially expressed after treatment with a drug or compound
Resource: https://clue.io/

Up-regulated or higher (99):
AGO2, AQP1, CCL25, ASRGL1, KDM4C, DYNC2LI1, ERLIN1, TRIM13, ARHGEF6, HSD17B11, AP2S1, ADH5, ZNF287, TBC1D31, AURKA, SYK, CAPN1, ACTG1, DCAF10, ARID5B, AFF1, NPBWR2, CFH, PAX8, AKR1C3,
NEU2, ALDH18A1, RBM15B, CERS4, FBXO9, NPEPL1, KXD1, BTF3P11, RNF34, DOCK6, COL1A1, UBQLN2, COPZ2, ITGB3, PKP3, FBXL6, FOXC2, EIF4E, NR2F6, COPZ1, P4HA2, PTK2B, RBM6, ASGR2, ITPK1,
DCTD, SNCA, IDUA, DCAF11, VWA7, ST3GAL6, EIF2D, PMP22, CLDN7, DRD2, MVB12B, HAB1, GTF2H2B, PNLIPRP2, EPS8, NXT1, UBE2C, EPOR, MNAT1, SYTL2, INVS, TBC1D1, RFC2, C6orf120, ARHGAP12,
CLEC4A, RAP1GAP, SLC27A3, NTRK2, ANP32A, CYP1A2, C2CD5, ADCYAP1, C5, GPC1, FBXL12, IL15, DHRS7, ATP6V0E1, APOBEC3B, PMPCA, ARSD, ANXA11, CTF1, CBLL1, CHIT1, DLEC1, KIF18B, DPT

Down-regulated or lower (71):
ATP6V0E1 APBB2 DRAM1 API5 HTR3A KARS1 STK25 ARL4C ZNF862 MPP3 KNOP1 BCLAF1 HBB RECK IFNA14 PPIB FAM120A NPR2 H4C4 CDKN2D CDK7 FASTKD5 NPRL3 PRR5 AOX1
ATP8B4 DDX3X CDK5R1 HLA-DMA NPM1 FOXM1 CLEC7A BCAR3 DNPH1 ARHGAP22 HAVCR1 DLGAP5 IQCH EML3 ATRX BRD3OS CYP1A1 MELK EIF5A ARHGAP28 GYG2 SNHG20 MBOAT7 ZFAND5 FSD1
CBFA2T2 DTNA ASPN NUS1P3 ARHGAP19 KNG1 GJA5 PTPN13 IL22RA1 ACAA1 CALM1 ASF1A AMPD1 PPP1R17 PPID TAPBPL MAPKAPK2 DPY19L2P2 GTF2E2 PTPRF GABBR1
